Gene set: Arid3a OE mouse GSE56853 sample 1339
Species: Mus musculus
Database: Enrichr library Gene Perturbations from GEO
Study: GSE56853
Set type: genes differentially expressed after knockdown, knockout, mutation or overexpression of the named gene
Resource: http://www.ncbi.nlm.nih.gov/geo/

Up-regulated or higher (380):
2310030G06Rik, 2610528J11Rik, 3110009E18Rik, A4galt, Abhd5, Acsl5, Acta1, Acta2, Actc1, Adam8, Adamts1, AI314180, AI661453, Ajuba, Akr1c14, Aldh1b1, Amot, Amotl2, Ankrd1, Anxa1, Anxa3, Anxa5, Ap1m2, Apobec2, Arap2,
Arhgef16, Arl4c, Arpc5, Artn, Atp10a, B2m, Bbx, BC094435, Bcl2l11, Bmp8b, Bnipl, Ca12, Ca2, Ca4, Cachd1, Calcr, Cald1, Capn2, Cbr3, Ccn1, Ccn2, Ccne2, Cd24a, Cd276, Cdc50b,
Cdcp1, Cdh10, Cdh2, Cdkn2b, Chd7, Chst1, Chst15, Cited1, Cited2, Ckb, Clcn4, Cldn3, Cldn6, Cldn7, Clmb, Cnn1, Cnn2, Colec12, Crb3, Cryab, Crybg3, Csf1, Csrp1, Ctdspl, Cxcl10,
Cxcl16, Cyp7b1, D17H6S56E-5, Ddr1, Dhrs4, Dido1, Dner, Dnmt3b, Dok2, Dppa3, Dsc2, Dsp, Dusp14, Dusp9, Efemp1, Efnb2, Efs, Ehhadh, Eif4g3, Emb, Endod1, Enpp2, Enpp3, Epb41l5, Epcam,
Erap1, Errfi1, Esrp1, Ets1, F2r, F3, Fabp3, Fam107b, Fam169a, Fam43a, Farp1, Fgfbp1, Fgfr2, Fhl1, Fhl2, Fign, Flnc, Fndc4, Folr1, Fzd2, Gadd45a, Gadd45b, Galnt3, Galnt7, Gata3,
Gbp2, Gbp2b, Gbp3, Gbp7, Ghr, Gja1, Glipr2, Gm16136, Gm4802, Gpc1, Gpc4, Gprc5c, Gpx8, Grhl1, Gsn, Gstm2, Gstt2, Gyg1, H19, H2-Q2, H2-T13, H2-T22, H2-T23, Has2, Hesx1,
Hipk3, Hmga2, Hmgn5, Hmgxb4, Hs6st2, Hunk, Id1, Id2, Id4, Ifitm3, Ift70b, Igf2, Igfbp3, Igsf9, Ina, Irf1, Irgm1, Irs1, Irs2, Isg15, Itgb5, Jun, Jund, Kazn, Kcnk1,
Kif21a, Klf6, Klf7, Klhl13, Krt18, Krt19, Krt7, Krt8, Krtdap, Ktn1, Lad1, Lefty1, Lgals1, Lgals3, Lpar4, Lrp2, Lrrc1, Lrrc8c, Ltb, Lxn, Ly6a, Lysmd2, Maged2, Mal, Mal2,
Mapk12, Marveld2, Mbnl3, Mboat1, Mcoln3, Mfhas1, Mid1ip1, Moxd1, Ms4a4d, Mta3, Myl9, Mylpf, Nmi, Nap1l2, Nefm, Nrk, Nsmaf, Nudt11, Nudt19, Oasl2, Ocln, Id3, Ovol2, Pard6b, Parp14,
Parp9, Parva, Patj, Pawr, Pbx3, Pdgfc, Pdlim2, Pdlim7, Pdpn, Peg3, Perp, Phc2, Phlda1, Phldb2, Pim2, Pitx2, Pkdcc, Pkia, Pla1a, Pla2g5, Pla2g7, Plaur, Plbd1, Plekhf2, Plekhg2,
Plin2, Pls3, Plxdc2, Pmaip1, Pml, Pnp, Pnp2, Pof1b, Pou3f1, Ppp1r11, Prickle1, Prom1, Prss23, Prss8, Psmb8, Psme2, Psors1c2, Ptgr1, Ptgr3, Ptgs2, Ptpn13, Pmp22, Pycr2, Qser1, Rab15,
Rai1, Ralgds, Rbms1, Rcbtb2, Rdh10, Rgcc, Rgs17, Rhob, Rhou, Rhox5, Rhox6, Rhox9, Rhpn2, Rin1, Rnf103, Rnf128, Zfp36, Rnf157, S100a10, S100a13, S100a6, Sall2, Samd4, Sash1, Scamp1,
Scarb2, Sel1l3, Sema3e, Septin4, Serpinb9, Serpinb9b, Serpine1, Serpinh1, Sesn3, Sfmbt2, Sfn, Sp5, Sgce, Sh3bgr, Six1, Slc16a2, Slc23a1, Slc25a24, Slc33a1, Slc35d1, Slc35f5, Slc39a8, Slc40a1, Slc7a7, Smco4,
Smpdl3b, Smyd2, Sos2, Sox11, Spats2l, Spink1, St8sia4, Stard10, Stbd1, Stx3, Stxbp6, T, Tacstd2, Tagln, Tapbp, Tax1bp3, Tceal8, Tdrd7, Tes, Tfap2c, Tgfb2, Thbs1, Tjp3, Tmem123, Tmem47,
Tmem54, Tmem63a, Tmsb4x, Tnfrsf12a, Lcp1, Tpm1, Tpm2, Tpm4, Trim47, Tspan2, Tspan5, Ttc8, Ttpa, Tubb6, Ube2e1, Unc5b, Usp18, Usp25, Vnn1, Vpreb1a, Wdr81, Wls, Wnt4, Wt1, Wwc2,
Zdhhc9, Zfp521, Zfyve16, Zic2, Zmynd8

Down-regulated or lower (220):
1700018B24Rik 2210409E12Rik A2m Acaa2 Acp6 Adhfe1 AI503316 Aire Akap8l Akr1b8 Akr1e1 Ampd3 Apod Arrdc4 As3mt Ascl2 Aurkc B230354O11Rik BC022960 C80425 C87436 Ca8 Calb2 Calhm5 Catsperz
Cbln1 Cbx4 Ccng2 Cd1d1 Cd302 Ceacam1 Cfap141 Chac1 Chga Cirbp Clcn2 Clk1 Cox6b2 Cox7c Crabp1 Crtac1 Crxos Cyct Cpn1 Cyp2s1 D530037H12Rik D7Ertd143e D9Ertd306e Dazl Ddx3y
Dhcr7 Dkk3 Dll1 Eci3 Efhd1 Egr1 Eno2 Ephx1 Fam13b Fam193b Fbp2 Fbxo2 Fgd6 Fhit Fhod3 Fmr1nb Fnbp4 Fos Fthl17-ps1 Fzd5 G0s2 Gabbr1 Gas5 Ggact Gli2
Gm10036 Gm15085 Gm2897 Gm4983 Gm5879 Gpx2 H2bc22 H3c14 H4c3 Hacl1 Hal Hormad1 Hoxc4 Hsd17b8 Hus1 Ifitm2 Ildr1 Inhbb Inpp5d Irx2 Itpka Kank3 Kdelr3 Khdc4 Klf4
Klk1 Klk1b9 Kmt2c Lama1 Lat Lipc Lmcd1 Lpin1 Ly6g6d M1ap Macroh2a2 Magohb Mapt Mcam Mep1b Mertk Mitf Mmp11 Mov10l1 Myh3 Myl4 Myl7 Naa11 Ncoa1 Ndufb11b
Neurog3 Nfib Npl Nupr1 Ovgp1 P4ha1 Parp6 Pde8a Pde9a Peak1 Pecam1 Pepf Pgs1 Phka1 Phyh Piwil2 Plaat3 Pnliprp2 Rbp4 Ppef2 Ppfia4 Ppp1r14d Pramel3d Prkdc Prps2
Psma8 Pttg1 Tns1 Pycr1 Pygl Pzp2 Rab26os Rapgef3 Rbl2 Rbm39 Rerg Rlbp1 Rnf17 Rnf225 Rpl39l Rtn1 Cabp1 Sapcd1 Selenbp1 Serpinb1a Sfrp1 Shisa2 Slc11a1 Slc1a1 Slc25a36
Slc25a37 Slc47a1 Slc9b2 Smarcd3 Smc1b Snap91 Sncg Snhg1 Snhg11 Snhg16 Snord47 Spry4 Stag3 Stmn2 Stra8 Sun1 Tesc Tex11 Tex14 Tgfb1 Tgfbi Tgm2 Thy1 Timm8a2 Tle5
Tmem245 Tnfsf13 Tnni3 Trf Trip11 Tuba3a Tubb2a-ps2 Txnip Uba1y Uchl1 Upp1 Usp11 Vat1 Vegfc Vil1 Vim Xlr3b Xlr4c Xrn1 Zfp57
